# AS-703026

Organism: Homo sapiens
Source: Enrichr library LINCS L1000 Chem Pert Consensus Sigs
Set type: genes differentially expressed after treatment with a drug or compound
Resource: https://maayanlab.cloud/sigcom-lincs/#/Download

Up-regulated or higher (248):
NIT1 SFN EFNA1 ATP2B4 FILIP1L AKR1C1 FIS1 COMT TNS1 OPN3 HDAC6 PDLIM1 SIAH2 VAMP8 ACTC1 SLC25A4 TPD52L1 TM7SF2 KRT19 FSTL1 PPL JUP SCGB1A1 CUX1 VGLL4
KRT13 LEF1 SERPINB9 YPEL5 HOPX DHRS1 RXRA ECH1 NAT1 HBP1 GSTT1 EPHX1 NNT NUPR1 RPS4Y1 TLE5 FOXO4 MVP VLDLR CKM KRT8 CSRP2 RAB25 SERPINB2 TAGLN
NIPSNAP1 HPGD TLE1 TCTA TP53I3 RABEP2 ACTA1 AMACR ATP1B1 APPBP2 ADA TMSB15A ATP6V1D GSTA1 AHNAK CYP4B1 DDX60 MICAL3 NYNRIN NXN KCNN2 RIT1 HMGCS1 SPRR1B CLCA2
ELP1 SOX4 GSTK1 DDR1 TMCC1 HCFC1R1 RTN2 FXYD3 CDKN1C CRIP1 CYB5A MUC1 ACADVL HSPB3 BLVRB IMPA2 CLIC3 ALDH2 BST2 KRT17 FOSL2 S100A14 FBLN1 DAAM1 KRT6A
SC5D FZD2 MPC2 MAGED2 SELENBP1 KRT15 AGT ROGDI RARRES2 DSG3 KRT5 DUOX1 TTC39A PTP4A3 ERBB2 PRSS8 PITX1 SPON2 NDRG2 INSIG1 LPCAT1 HSPB1 ST6GALNAC2 LBH TAX1BP3
TSPAN13 TNNC1 WDR13 C3 RETREG1 MAGED1 TMEM45A SELENOP TMEM255A MINDY1 INPPL1 CAPN1 TTN IL11RA CERS4 DBI SPRR1A HSPB8 CES1 PRDX2 CKB ACKR3 MEIS1 TRIM16 FGF9
MSRB2 TNS3 HSPB7 ACACA HILPDA NDUFB4 HSPG2 DES SLC25A1 APOD AKR1C3 ANXA9 TMEM135 PKIG DSP AOPEP HMGN3 SERPINB3 ORAI3 KRT7 AKR1C2 COXFA4L2 PIK3C2B SH3BGRL MB
HTATIP2 TNNT1 STAT6 NHERF1 COX7A1 PSG5 PYCARD AHNAK2 TACSTD2 KRT14 TMEM14A RABAC1 RTL8C IRF9 LY6D CFB KRT16 REEP1 TNFSF10 PDZK1 ASS1 ABHD4 STK38 VSNL1 ADCY9
CEBPA STK26 TSPAN12 DMXL1 ALDH1A1 OSR2 PBXIP1 BLVRA AQP3 CAT HMG20B POR EEF1A2 SCP2 CDK19 GLUL FOLR1 PPIC RAB9A SERPINF1 SPG11 SMPDL3A ZNF750 PHYH IL32
CRYAB CD99 CFD DNAJB2 PHACTR2 SLPI HSD17B4 SLC6A8 CRABP2 IFI27 ABLIM1 ALDH3A2 TCF12 NXT2 ALDH3A1 OBSL1 KLHDC2 VPS45 VPS13B TGM1 MATN2 GSTA4 WFDC2

Down-regulated or lower (249):
ZWILCH, CHEK2, ETV4, MCL1, PPAT, TLR4, NOLC1, SEH1L, RIOX2, ENC1, CD320, ETV5, PCDH9, DUSP4, HSPH1, PRR7, SERPINA1, MPO, PAICS, MT1G, IMP4, CSE1L, MT2A, FJX1, CSGALNACT1,
EGR1, ARPP19, DYRK3, GINS2, EGR3, RRM2, KCTD12, SMOX, ZWINT, EIF5, EVI2A, GART, SRGN, TWNK, DSCC1, NXT1, COL6A3, CNIH3, MT1F, FAM171A1, GEM, QDPR, SOX9, ENPP1, GNG11,
NET1, PFDN2, BCAT1, KDSR, TRIP13, MGAM, SMURF2, TM4SF1, POLR2I, MTHFD1, HAT1, NOP16, NGRN, HMGA2, BTG3, CLC, TYMS, NME1, MMP12, UBE2C, PSAT1, TESC, DKC1, ELK3, ARG1,
BHLHE41, AHSA1, CDCA4, FOS, TSPYL5, AK4, EIF4EBP1, IFRD2, ACP5, UQCRH, DPH2, RRS1, GDF15, GLDC, HPRT1, PER2, NOP2, VNN1, BOP1, SHCBP1, MIS18A, DUSP5, AEN, CXCL8, SPP1,
POPDC3, FKBP5, HBEGF, HAL, ITGB5, MT1H, ATP6V0B, PPRC1, UPP1, PAK1IP1, CSGALNACT2, WDR74, NOP56, EBNA1BP2, DUSP6, SFRP1, MT1HL1, AGPAT5, NT5E, RGS4, NRP1, STC1, MYC, AGTR1, DDX21,
EPHA2, HMGA1, WDR3, DDX42, SRPX, BID, NTRK2, DTL, GSTO1, FABP5, RAD51, PTX3, SRM, HMGB2, SLC35F2, MMD, DKK1, SLC20A1, MSH2, PRPF4, TSPAN4, MT1E, MYBL2, MCM4, EIF5A,
ATIC, RFC3, DEFA4, ITGA6, EXOSC5, BCL2A1, EREG, UTP14A, MCTP1, SPRY1, HOMER1, SLC43A3, DOK5, CBX3, GNL3, SERPINE2, TSPAN5, CDCP1, CKS2, FOSL1, PRG2, TOMM34, PHLDA2, MAFF, YRDC,
ANPEP, PLAU, ODC1, SPRY4, F2RL1, LGALS4, PNP, SPRY2, PCNA, NETO2, UBE2E3, CDK1, YKT6, IER3, PTGER2, PLAT, STEAP1, RPIA, TFPI2, WDR43, LIG1, NPM1, PLAUR, MTHFD2, TOP1,
SCG5, DCBLD2, PSMG1, ACOT7, TMEM158, FST, AREG, RRP12, AHCY, CCND2, NPM3, HSPD1, MCM7, CTNNAL1, PHLDA1, PPIF, CHI3L1, MMP9, CA2, WDR12, FSCN1, AURKB, TFRC, NUCLEOLIN, FPR1,
UBR7, IL13RA2, FAS, TCP1, LIF, SLIRP, NRGN, SH2B3, PNO1, SQOR, PMAIP1, CDC45, PRNP, THBS1, CXCL3, PWP2, MRTO4, UAP1, NUP93, SLC39A8, FCN1, CAMP, MMP8, TGFA
